Gene set: BRD-K63403474
Species: Homo sapiens
Database: Harmonizome dataset LINCS L1000 CMAP Chemical Perturbation Consensus Signatures
Set type: small molecule perturbation
Association: gene-small molecule associations by differential expression of gene following small molecule perturbation
Measurement: gene expression by L1000 assay

Increased expression (10):
- NPHS2 (NPHS2 stomatin family member, podocin)
- PROZ (protein Z, vitamin K dependent plasma glycoprotein)
- RNF167 (ring finger protein 167)
- CHST4 (carbohydrate sulfotransferase 4)
- PSME3IP1 (proteasome activator subunit 3 interacting protein 1)
- CTSV (cathepsin V)
- MITF (melanocyte inducing transcription factor)
- MAGEA3 (MAGE family member A3)
- UMOD (uromodulin)
- MSRA (methionine sulfoxide reductase A)

Decreased expression (9):
POLR2I, SDHAF1, TENM3, CAPNS1, LRFN3, ANKRD27, GPATCH1, GPI, ARNT
